CAPRIN1
Homo sapiens, CM4AI KOLF21J CRISPRi Gene Perturbation Atlas, Harmonizome

Up-regulated genes (290):
H2BW1 GPR12 GFI1B C1QL2 MAB21L1 KLHDC1 MUC6 RPL13A PLA1A TMCO6 RAB14 KCNIP3 NDUFA9 ID2 GJB5 C2CD2L LRG1 C9orf57 SLC22A24 ACVRL1 IZUMO3 USH1C ACP7 ANGPTL5 TYSND1
TRPV2 PXT1 OIT3 PLCB4 VAV1 MB C22orf31 CEACAM8 NWD2 DRC1 TEKT1 VTN CDCA7 DYNAP PGAM4 NXPE4 GALNT15 GTSF1 HCRTR1 PHB2 MAGI3 FZD1 FAM222A SEC24D PIGS
DDI1 BAHD1 ZC3H8 TCERG1L PCDH8 NKX2-2 SMAD7 PDIA2 TMEM100 C22orf42 RBM24 STPG1 MFSD8 NOAZFP UGT3A2 EXTL2 NUDT10 SPDEF SLC39A4 DBH RALGAPA2 HTR6 CXCL13 FUT5 VPS4B
ADD1 SLC34A3 FAM9B SCGB1A1 EVPLL HOXD1 USP26 PSCA PGC PPP1R14C FCGR2A H4C14 PTPRQ MCHR1 CCDC63 UGT2B17 SERF2 DOP1B ZNF365 GMCL2 BOLA2 PCDHAC2 FMO2 NDNF SNRNP200
TSHZ1 HTR4 CXCL2 ACTN3 ARHGAP36 EIF4E1B P4HTM OR14A16 SLC9C2 ADAM2 TREML2 ZNF324 LTBP2 NAPG NBPF8 ADRB1 KDM5A C11orf87 LRRN4 SH2D4B PLCXD1 CLEC7A DAW1 RPL21 IAPP
DRC5 HTR3B CTXN2 TTLL2 TMEM204 DIRAS2 AGAP2 NENF ALOX15B LPAR5 OR6J1 GJB3 SMARCA2 MEOX1 SIM2 CCDC175 TMEM119 GUCY1A1 NPAS4 ATOH8 ANKRD61 COL15A1 CD27 UMOD AP5S1
CPA1 PCDHA7 TMPRSS13 IL12A RBM46 CACNG1 SH2D6 CNGA4 CSDC2 TMEM238L CD70 FOLR1 IL40 ZMYND15 MARCOL EFCAB11 TDRD10 PPP1R27 MAS1 RTN4RL1 AGXT2 CHD3 TRMT10A CYP2F1 NANOS3
PLAA TFEC GPT GMFG BHLHE40 CPLX4 POMC UROC1 CCDC68 UGGT2 MAP3K13 CARD6 PTMA SPINK14 PLEKHG7 CHD9 HAPLN2 COPS8 GABARAP NME4 METTL24 ATP5MGL SH3GL3 WNT8A BATF2
THOC7 GLP2R EPO ARMCX5 VSIG10L TOR3A CCM2 NELFCD MINAR2 CSAG3 TMEM89 LIF TMEM94 ABTB1 FRMD8 KCNA3 ROM1 DCT MPPED1 PDCD1LG2 BTN2A2 TTBK1 FPR2 SPRR2E TBC1D12
ZNF492 TUBGCP6 OR7C1 DCHS2 TEX53 ALDH3B1 PILRA DND1 TMEM179B GOLGA6B MMP28 TMA7 UTS2 MPL VWA3B YTHDF2 MTTP SSMEM1 SULT2A1 FOXA2 RUNX3 NXT1 MSX1 SSR4 RELN
RPEL1 ACTL7A PHOX2A TEX36 BCL2L2 UGT1A8 ELOVL3 ZNF648 OR3A1 PARK7 MESP1 FNBP4 GARIN2 KRT83 C4BPB TEX19 ZER1 GPR146 RPL18A COLEC10 SCNN1D PCDHB3 FCRLB AKT3 F2
LY6G5C SHISA7 FAM89A H1-0 CCL25 B3GNT9 POU4F3 SEC14L3 SH3RF2 P2RY13 LGR6 FABP5 YIF1A SEPTIN12 DTD2
